Organism: Homo sapiens
Source: Harmonizome dataset Tahoe Therapeutics Tahoe 100M Perturbation Atlas
Set type: drug perturbation
Association: gene-drug perturbation associations by differential expression of gene following drug perturbation
Measurement: gene expression by RNA-seq

Increased expression (100):
- HSPA5 (heat shock protein family A (Hsp70) member 5)
- HSP90B1 (heat shock protein 90 beta family member 1)
- PDE4D (phosphodiesterase 4D)
- FNDC3B (fibronectin type III domain containing 3B)
- AHNAK (AHNAK nucleoprotein)
- ATXN1 (ataxin 1)
- HSP90AB1 (heat shock protein 90 alpha family class B member 1)
- NPM1 (nucleophosmin 1)
- HSP90AA1 (heat shock protein 90 alpha family class A member 1)
- TPI1 (triosephosphate isomerase 1)
- CANX (calnexin)
- TAS2R14 (taste 2 receptor member 14)
- MACF1 (microtubule actin crosslinking factor 1)
- PRKDC (protein kinase, DNA-activated, catalytic subunit)
- LRPPRC (leucine rich pentatricopeptide repeat containing)
- THSD4 (thrombospondin type 1 domain containing 4)
- EXOC4 (exocyst complex component 4)
- CSDE1 (cold shock domain containing E1)
- KCNQ5 (potassium voltage-gated channel subfamily Q member 5)
- KRT18 (keratin 18)
- TMSB10 (thymosin beta 10)
- ENO1 (enolase 1)
- KCNMA1 (potassium calcium-activated channel subfamily M alpha 1)
- NCOA7 (nuclear receptor coactivator 7)
- PHF20 (PHD finger protein 20)
- RERE (arginine-glutamic acid dipeptide repeats)
- PPFIBP1 (PPFIB scaffold protein 1)
- CSGALNACT1 (chondroitin sulfate N-acetylgalactosaminyltransferase 1)
- XPO1 (exportin 1)
- JMJD1C (jumonji domain containing 1C)
- YWHAZ (tyrosine 3-monooxygenase/tryptophan 5-monooxygenase activation protein zeta)
- PDIA4 (protein disulfide isomerase family A member 4)
- NR6A1 (nuclear receptor subfamily 6 group A member 1)
- ZBTB20 (zinc finger and BTB domain containing 20)
- RAD51B (RAD51 paralog B)
- FCHSD2 (FCH and double SH3 domains 2)
- TOP2A (DNA topoisomerase II alpha)
- ERC1 (ELKS/RAB6-interacting/CAST family member 1)
- SBF2 (SET binding factor 2)
- SSH2 (slingshot protein phosphatase 2)
- ANKRD28 (ankyrin repeat domain 28)
- TANC2 (tetratricopeptide repeat, ankyrin repeat and coiled-coil containing 2)
- RPL23 (ribosomal protein L23)
- ZCCHC7 (zinc finger CCHC-type containing 7)
- CENPF (centromere protein F)
- TLK1 (tousled like kinase 1)
- GOLGA4 (golgin A4)
- HNRNPU (heterogeneous nuclear ribonucleoprotein U)
- ITPR2 (inositol 1,4,5-trisphosphate receptor type 2)
- PGK1 (phosphoglycerate kinase 1)
- RPLP0 (ribosomal protein lateral stalk subunit P0)
- UBE2E2 (ubiquitin conjugating enzyme E2 E2)
- UBE2V1 (ubiquitin conjugating enzyme E2 V1)
- IQGAP1 (IQ motif containing GTPase activating protein 1)
- RABGAP1L (RAB GTPase activating protein 1 like)
- TPX2 (TPX2 microtubule nucleation factor)
- ETV6 (ETS variant transcription factor 6)
- APP (amyloid beta precursor protein)
- COPB1 (coat protein complex I subunit beta 1)
- LPP (LIM domain containing preferred translocation partner in lipoma)
- LDHA (lactate dehydrogenase A)
- ASAP1 (ArfGAP with SH3 domain, ankyrin repeat and PH domain 1)
- ARID1B (AT-rich interaction domain 1B)
- EEF1A1 (eukaryotic translation elongation factor 1 alpha 1)
- RPS4X (ribosomal protein S4 X-linked)
- DYNC1H1 (dynein cytoplasmic 1 heavy chain 1)
- UBE2H (ubiquitin conjugating enzyme E2 H)
- TBC1D5 (TBC1 domain family member 5)
- KRT8 (keratin 8)
- BASP1 (brain abundant membrane attached signal protein 1)
- LRBA (LPS responsive beige-like anchor protein)
- SHANK2 (SH3 and multiple ankyrin repeat domains 2)
- PATJ (PATJ crumbs cell polarity complex component)
- IGF2 (insulin like growth factor 2)
- H1-3 (H1.3 linker histone, cluster member)
- NOP58 (NOP58 ribonucleoprotein)
- RPL32 (ribosomal protein L32)
- SERBP1 (SERPINE1 mRNA binding protein 1)
- ZNF292 (zinc finger protein 292)
- GOLGB1 (golgin B1)
- CPNE8 (copine 8)
- HM13 (histocompatibility minor 13)
- CUX1 (cut like homeobox 1)
- PCBP2 (poly(rC) binding protein 2)
- AKAP13 (A-kinase anchoring protein 13)
- SMAD3 (SMAD family member 3)
- PTPRN2 (protein tyrosine phosphatase receptor type N2)
- DEK (DEK proto-oncogene)
- PHF21A (PHD finger protein 21A)
- APBB2 (amyloid beta precursor protein binding family B member 2)
- HS2ST1 (heparan sulfate 2-O-sulfotransferase 1)
- ASPH (aspartate beta-hydroxylase)
- TCF12 (transcription factor 12)
- CACNA2D1 (calcium voltage-gated channel auxiliary subunit alpha2delta 1)
- UACA (uveal autoantigen with coiled-coil domains and ankyrin repeats)
- SRBD1 (S1 RNA binding domain 1)
- PREPL (prolyl endopeptidase like)
- SIK3 (SIK family kinase 3)
- MYOF (myoferlin)
- SMYD3 (SET and MYND domain containing 3)

Decreased expression (100):
- TFPI2 (tissue factor pathway inhibitor 2)
- KPNA4 (karyopherin subunit alpha 4)
- GAPDH (glyceraldehyde-3-phosphate dehydrogenase)
- TXNRD1 (thioredoxin reductase 1)
- EGR1 (early growth response 1)
- POTEF (POTE ankyrin domain family member F)
- ACTG1 (actin gamma 1)
- NIPBL (NIPBL cohesin loading factor)
- SMURF2 (SMAD specific E3 ubiquitin protein ligase 2)
- RTN4 (reticulon 4)
- EXT1 (exostosin glycosyltransferase 1)
- MARCHF4 (membrane associated ring-CH-type finger 4)
- HERC4 (HECT and RLD domain containing E3 ubiquitin protein ligase 4)
- KPNB1 (karyopherin subunit beta 1)
- FBXO11 (F-box protein 11)
- OSMR (oncostatin M receptor)
- POLR2A (RNA polymerase II subunit A)
- SPRED2 (sprouty related EVH1 domain containing 2)
- PABPC1 (poly(A) binding protein cytoplasmic 1)
- BRD2 (bromodomain containing 2)
- RAB7A (RAB7A, member RAS oncogene family)
- ATP11A (ATPase phospholipid transporting 11A)
- MCL1 (MCL1 apoptosis regulator, BCL2 family member)
- ELL2 (elongation factor for RNA polymerase II 2)
- PHLDA1 (pleckstrin homology like domain family A member 1)
- TMEM41B (transmembrane protein 41B)
- WNT2B (Wnt family member 2B)
- ARPC5 (actin related protein 2/3 complex subunit 5)
- LOC102724023 (glutamine amidotransferase class 1 domain containing 3B)
- WAC (WW domain containing adaptor with coiled-coil)
- NFAT5 (nuclear factor of activated T cells 5)
- SLC38A2 (solute carrier family 38 member 2)
- KTN1 (kinectin 1)
- ITGB1 (integrin subunit beta 1)
- CELF1 (CUGBP Elav-like family member 1)
- STC1 (stanniocalcin 1)
- KMT2D (lysine methyltransferase 2D)
- ARPC2 (actin related protein 2/3 complex subunit 2)
- CAPZA1 (capping actin protein of muscle Z-line subunit alpha 1)
- HIVEP2 (HIVEP zinc finger 2)
- INTS6 (integrator complex subunit 6)
- AEBP2 (AE binding protein 2)
- CTTNBP2NL (CTTNBP2 N-terminal like)
- PTPN12 (protein tyrosine phosphatase non-receptor type 12)
- CRK (CRK proto-oncogene, adaptor protein)
- WWTR1 (WW domain containing transcription regulator 1)
- ANKRD11 (ankyrin repeat domain 11)
- SLC4A7 (solute carrier family 4 member 7)
- ATP2A2 (ATPase sarcoplasmic/endoplasmic reticulum Ca2+ transporting 2)
- MYPN (myopalladin)
- MAP3K2 (mitogen-activated protein kinase kinase kinase 2)
- ARHGEF18 (Rho/Rac guanine nucleotide exchange factor 18)
- SETX (senataxin)
- DOCK5 (dedicator of cytokinesis 5)
- YWHAB (tyrosine 3-monooxygenase/tryptophan 5-monooxygenase activation protein beta)
- USP8 (ubiquitin specific peptidase 8)
- PPP1R12A (protein phosphatase 1 regulatory subunit 12A)
- TAPBP (TAP binding protein)
- NAP1L1 (nucleosome assembly protein 1 like 1)
- ACTN1 (actinin alpha 1)
- VCL (vinculin)
- MEF2D (myocyte enhancer factor 2D)
- PRRC2A (proline rich coiled-coil 2A)
- SHC1 (SHC adaptor protein 1)
- PHIP (PHIP subunit of CUL4-Ring ligase complex)
- BMPR2 (bone morphogenetic protein receptor type 2)
- NR4A1 (nuclear receptor subfamily 4 group A member 1)
- TUBA1B (tubulin alpha 1b)
- STAT1 (signal transducer and activator of transcription 1)
- MAP3K14 (mitogen-activated protein kinase kinase kinase 14)
- SET (SET nuclear proto-oncogene)
- SP3 (Sp3 transcription factor)
- PKM (pyruvate kinase M1/2)
- OGA (O-GlcNAcase)
- SPAG9 (sperm associated antigen 9)
- PNPT1 (polyribonucleotide nucleotidyltransferase 1)
- YBX3 (Y-box binding protein 3)
- RIGI (RNA sensor RIG-I)
- SNAP25 (synaptosome associated protein 25)
- DDX17 (DEAD-box helicase 17)
- KLF7 (KLF transcription factor 7)
- PER1 (period circadian regulator 1)
- AGO3 (argonaute RISC catalytic component 3)
- MAN2A1 (mannosidase alpha class 2A member 1)
- MSN (moesin)
- ARMH4 (armadillo like helical domain containing 4)
- SFPQ (splicing factor proline and glutamine rich)
- VDAC1 (voltage dependent anion channel 1)
- WSB1 (WD repeat and SOCS box containing 1)
- ZC3H13 (zinc finger CCCH-type containing 13)
- RRM2 (ribonucleotide reductase regulatory subunit M2)
- EIF4A1 (eukaryotic translation initiation factor 4A1)
- ANKRD12 (ankyrin repeat domain 12)
- KCMF1 (potassium channel modulatory factor 1)
- NFE2L2 (NFE2 like bZIP transcription factor 2)
- HELZ2 (helicase with zinc finger 2)
- TPT1 (tumor protein, translationally-controlled 1)
- CDK17 (cyclin dependent kinase 17)
- HLA-B (major histocompatibility complex, class I, B)
- ARID2 (AT-rich interaction domain 2)

Gene list: BI-78D3_NCI-H23
BI-78D3 perturbation in NCI-H23 cell line (Tahoe Therapeutics)
